Organism: Mus musculus
Source: Enrichr library RNAseq Automatic GEO Signatures Mouse
Set type: genes differentially expressed between conditions of a GEO RNA-seq study

Up-regulated or higher (250):
Fam120c, Nfat5, Parp14, Gm5776, Myof, Golgb1, Macf1, Prg4, Spata31f1a, Tnrc6b, Cbl, Caps2, Kcnj6, Abca1, Stard9, Pcdhb21, Megf11, Mdn1, Amot, Bltp1, Gm10259, Wnk1, GM21750, Vcl, Braf,
Map3k19, Slc9a9, Mical3, Srrm2, Ca4, Son, Cast, Sult1a1, Eif4a-ps4, Fam186a, Alms1, Eif2ak2, Unc80, Mpc1-ps, St3gal1, Camk4, Atp6-ps, Itsn2, Nedd9, Ahnak, Lmbrd2, Vps13d, Gm42785, Map1b, Bod1l,
Slc29a3, Polr2a, Birc6, GM21962, RP23-145I16.3, Chd7, Pakap, Cep85l, Prrc2c, Mdc1, Aebp1, Adamtsl3, Dnah7b, Gm3883, Huwe1, Gm42669, Gm14681, Gm10123, Washc2, Grid2ip, Ylpm1, Slc24a2, Tfcp2l1, Gm10145, Dync1h1,
Kat6a, Tanc2, Gm9830, Atp7a, Zfp462, Gm9742, Pclo, Smc5, Mier3, Atrx, Col12a1, Speer4a1, Chd6, Gm3373, Col15a1, Scaf11, Ash1l, Ncoa6, Insr, Fat3, H60b, Rnf213, Gm17131, Zc3h13, Tmem245,
Ank2, Nhsl2, Ntrk3, Gm14117, Setd2, Sned1, Gm28661, Vps13c, Pcsk1, Gm42927, Tmem72, Gm28043, Resf1, Bmp2, 9930111J21Rik2, Lenep, Epb41, Gm14586, Gpc6, Lamc2, Gpr179, Gm28437, Col18a1, Nsd1, Gm10108,
Zbtb20, Herc1, Lrp8, Srcap, Itih5, Kmt2c, Ptges3-ps, Agap3, Ptprt, Phc3, Ksr2, Pik3r1, Srp54a, Rprd2, Dnah5, Cdc42bpa, Med1, Baz2b, Grid2, Tpr, Tjp1, Cep170, Fxyd3, Egfr, Gm11223,
Peg3, Gm17081, Syne1, Txlnb, Igsf10, Rpl14-ps1, Gm14410, Rps12l1, Exph5, Cep162, Csmd1, Gm17132, Cd3d, Fmn1, Ryr2, Chd2, Bptf, Arhgap31, Irf9, Akap9, Gm14391, Cacna1e, Snca, Trpm3, Ubr5,
Gm5537, Zscan20, Syne2, Clmn, Prkg1, Olfml2a, Kmt2d, Spata31f1d, Idi1-ps1, Mga, Hook3, Lpp, Rbm6, Spata31f1b, Supt16, Slc38a1, Aff1, Dst, Plxna4, Gm14399, Gm45234, Cmya5, Gm8355, Zfp970, Zfp704,
Cdk5rap2, Kcna2, Rrbp1, Mycbp2, Fn1, Gm15542, Kdm5c, Slc7a2, Akap12, Herc2, Eml6, Igf1r, Fndc3a, Chd8, Eif3a, Prnd, Ankrd12, Mss51, Kif1b, Grin2b, Igf2r, Adamts3, Fry, Gm21811, Trim56,
Nav1, Ank3, Kmt2e, Fryl, Kmt2a, Slx4, Cep350, Gm7206, Gm9797, Rpl36a-ps3, Zfp1009, Ddr2, Fat1, Rps12, Gm43302, Cntnap5b, Cgnl1, Gm43498, Gm6863, Tmem178b, Arhgap21, Ankrd17, Anpep, Col5a3, Zfp287

Down-regulated or lower (250):
Rpl14, Doc2g, Esrra, Tspan7, Arl2, Dbp, Galnt2, Pcp4l1, Mpc2, Rps28, Wdr83os, Sp9, Fbxo9, Pim3, Ndufb6, Cops7a, Scand1, Tmem158, Mocs3, Il17d, Mif, Npdc1, Ptov1, Tmem205, Rps16-ps2,
Oaz1, Rps2-ps10, Ypel3, Lrrc17, Arf5, Sys1, Trnp1, Lrrc14, Camk2n1, Dhrs7b, Zfp771, Lmo4, Rasl11b, Map2k2, RP23-220F20.2, Ap2s1, Gps1, Nicol1, Tmem121, Glrx5, Atp6v0b, Vta1, Rpl10a, Cdk5, Gm8624,
Yipf3, Uqcrc1, Eid2b, Hal, Hopx, Gp1bb, C1qtnf4, H2aj, Mt3, Tma7, Ctbp1, Grcc10, Fjx1, Ubqln2, Nudt19, Tomm6, Btbd2, H2ac18, Rpp21, Znhit2, Chchd2, Sh3bp1, Gtf3a, Sh3glb2, Fbxl15,
Dapk3, Tspan3, Atp5mc3, mt-Nd3, Pou3f1, H2ax, Teddm2, S100a5, Tmem160, Pgp, Nat8l, Ncbp2as2, Lrrc10b, Rhbdl1, Kcns1, Commd4, Tle5, Gm15515, Gm20431, Ndufa11, Olig1, Inafm1, Map1lc3a, Bri3, Lypla2,
Abhd8, Hcn2, Emc10, Actb, Hspbp1, Tsen34, Vstm2l, Cdk2ap2, Entrep3, Romo1, Nptx2, Rpl41, Ppp1r16a, Dipk1b, Chchd6, Nedd8, Camk2n2, Cdk5r1, Chchd10, Arpc4, Klhl31, Rps5, Begain, Trappc4, Snrpd2,
Rps26, Gfra4, Cnih2, Map2k1, Cox5a, Ly6h, Timm13, Cited4, Get4, Lin7b, Snx3, Kcnk12, Emc4, Guk1, Itpka, Tmem147, Svbp, Fzr1, Wsb2, H1f10, R3hdm4, Hras, Gapdh-ps16, Rpl13, Slc2a6,
Tmem59, Metrn, Antkmt, Ndufa2, Cck, Uba52rt, Bok, Slc25a3, Rasl10b, Rplp1, Gjc2, Atp6v1f, Atp5mc1, Nprl3, Smarcd3, Tpgs1, Nrtn, Loricrin, Rnaset2a, Rhob, Tonsl, Basp1, Marcksl1, Gm3200, Cox6a1,
AW822252, Cox14, Tesc, B3galt6, Rabac1, Pcdh8, Rnh1, Pcsk1n, Ppia, Tecr, Anapc11, Ndufc1, Rpl22l1, Rnf208, Slc22a17, Phlda1, Aph1a, Ndufa8, Rab1b, Gm15427, Atp5f1e, Fam171a2, Cebpb, Rps16, Sac3d1,
Rpl27, Pgk1, Kcnh3, Mrps24, Vegfb, Stub1, Prr7, Slc32a1, Snapc2, C1ql3, F8a, Shisa8, Nr2f6, Gm21981, Ube2m, Klf13, Rnf187, Fau, Fam110b, Omp, Ttc9b, Usp2, Rtl8a, Nr2f1, Adra2c,
Ccdc85c, Bmyc, Usp50, Glrx, 1110032F04Rik, Ccdc85b, Iscu, Gm28539, GM43796, Jund, Fbxw4, Rps2, mt-Co2, Kctd13, Atp5mc2, C1ql2, Dact3, Dad1, Rps12-ps3, Lemd2, Gm10073, Abhd17a, Uqcrfs1, Gm20604, Adrb1

Gene list: Complementation Demonstrates Presynaptic Α-Synuclein GSE134462 1
Study: GSE134462
